BRD-K05104363_PD-184352_MCF7_3_h_0.04_um
Homo sapiens, Harmonizome dataset LINCS L1000 CMAP Signatures of Differentially Expressed Genes for Small Molecules

Set type: small molecule perturbation
Association: gene-small molecule associations by differential expression of gene following small molecule perturbation
Measurement: gene expression by L1000 assay

Increased expression (47):
1060P11.3, ADO, ALDH1A3, ANPEP, AZGP1, CD52, CEACAM6, CHN1, CLEC2B, COL8A2, CSTA, CSTF2T, CYP4B1, CYTL1, DDX3Y, DHRS2, DPYSL3, EGR2, EPB41L3, FSCN1, GLUL, HLA-DQA1, HOPX, HS2ST1, MICAL2,
MSMB, NIBAN1, NRBF2, PDP1, PIP, PLAU, PNKP, PROM1, RGS1, RPS4Y1, SELENOW, SERPINF1, SLC16A3, SLC16A6, SLC7A11, SPARC, TDO2, TMC5, TMSB15A, TPSAB1, TPSB2, TSPAN8

Decreased expression (52):
- ADM (adrenomedullin)
- ADRB2 (adrenoceptor beta 2)
- AK4 (adenylate kinase 4)
- ATP2B1 (ATPase plasma membrane Ca2+ transporting 1)
- CA12 (carbonic anhydrase 12)
- CCN1 (cellular communication network factor 1)
- COXFA4L2 (cytochrome c oxidase hypoxia associated subunit FA4L2)
- CX3CL1 (C-X3-C motif chemokine ligand 1)
- CYP1B1 (cytochrome P450 family 1 subfamily B member 1)
- DUSP4 (dual specificity phosphatase 4)
- EGR1 (early growth response 1)
- ENO1 (enolase 1)
- ENO2 (enolase 2)
- F12 (coagulation factor XII)
- FAS (Fas cell surface death receptor)
- FGF13 (fibroblast growth factor 13)
- GNAI1 (G protein subunit alpha i1)
- GRIA2 (glutamate ionotropic receptor AMPA type subunit 2)
- GSTZ1 (glutathione S-transferase zeta 1)
- HLA-B (major histocompatibility complex, class I, B)
- HOXC6 (homeobox C6)
- IFI44L (interferon induced protein 44 like)
- IGFBP5 (insulin like growth factor binding protein 5)
- ISG15 (ISG15 ubiquitin like modifier)
- ISG20 (interferon stimulated exonuclease gene 20)
- ITM2C (integral membrane protein 2C)
- KLF4 (KLF transcription factor 4)
- MPPED2 (metallophosphoesterase domain containing 2)
- MT1E (metallothionein 1E)
- MT1G (metallothionein 1G)
- MT1H (metallothionein 1H)
- MT1X (metallothionein 1X)
- MYLK (myosin light chain kinase)
- NR2F2 (nuclear receptor subfamily 2 group F member 2)
- OPHN1 (oligophrenin 1)
- PEG10 (paternally expressed 10)
- PGAM1 (phosphoglycerate mutase 1)
- PLPP1 (phospholipid phosphatase 1)
- PTX3 (pentraxin 3)
- RHOB (ras homolog family member B)
- RND3 (Rho family GTPase 3)
- RPL37A (ribosomal protein L37a)
- SCD5 (stearoyl-CoA desaturase 5)
- SCN3A (sodium voltage-gated channel alpha subunit 3)
- SFRP1 (secreted frizzled related protein 1)
- SOD2 (superoxide dismutase 2)
- SPP1 (secreted phosphoprotein 1)
- TCF7L2 (transcription factor 7 like 2)
- TLE1 (TLE family member 1, transcriptional corepressor)
- TLR4 (toll like receptor 4)
- UFM1 (ubiquitin fold modifier 1)
- VEGFA (vascular endothelial growth factor A)
